Gene set: Kdm2b KD mouse GSE40701 sample 1745
Species: Mus musculus
Database: Enrichr library Gene Perturbations from GEO
Study: GSE40701
Set type: genes differentially expressed after knockdown, knockout, mutation or overexpression of the named gene
Resource: http://www.ncbi.nlm.nih.gov/geo/

Up-regulated or higher (245):
1700013H16Rik, 1700018B24Rik, 1700048O20Rik, 2410018L13Rik, 3110053B16Rik, 4933427D06Rik, A2m, Aard, Abat, Abcd1, Acaa2, Acsf2, Acss2, Adgrd1, Adgrg6, Adss1, Akr1e1, Aldh1l2, Mak, Ampd3, Ank, Apobec2, Apod, Arhgdib, Arl14epl,
Armh4, Atp1a3, Atp1b2, Atp2a3, Atp2b4, B230354O11Rik, B4galnt2, Bahcc1, Bnip3, C1s1, Cacna2d2, Cacng5, Camk2n1, Card6, Catsperg1, Catsperz, Ccdc73, Cd68, Cdo1, Cfap144, Cfap20dc, Chst8, Cmklr1, Copz2, Coro2b,
Coxfa4l2, Coxfa4l3, Cpt1a, Cpt1b, Creb3l1, Crtac1, Cspg5, Cyp11a1, Cpn1, Cyp2b23, Cyp39a1, Dclk2, Dhrs7, Dkkl1, Dmc1, Dmrt1, Dnajc5g, Dnase2a, Dock3, Efhc2, Egln3, Emp2, Eno3, Entpd4, Eomes,
Fads1, Fam81a, Fbxo2, Fbxo44, Fgf11, Fkbp6, Fmr1nb, G6pc3, Gabarapl1, Gdpd1, Gkap1, Glod5, Gm15085, Gm19924, Gm2889, Gm2a, Gm9, Got1l1, Gpat2, Gpc3, Grik3, Grk3, Gstm5, Gstp2, H1f0,
H1f6, H2-Ab1, H2-K1, H60a, Hal, Hebp1, Hipk2, Hnf4a, Hormad2, Hsf2bp, Igsf21, Islr2, Kank4, Kcnip3, Kcnu1, Kdelr3, Khdc3, Klhl5, Ldoc1, Lefty2, Liph, Lix1l, Lpl, Meioc, Mgarp,
Mpst, Mpzl2, Msi1, Mymx, Mypn, Napsa, Ndrg2, Neurog3, Nfatc4, Nfkbia, Nlrp4f, Npl, Nsdhl, Nxf3, Nxf7, Nxpe4, Nxph4, Oas1c, Or7g21, Or7g22, Ovgp1, P4ha1, Pde8a, Pde9a, Pgm2,
Pimreg, Plce1, Plet1, Plxdc1, Pnma5, Poc1b, Rbp4, Pou2f3, Praf2, Pramel1, Pramel12, Pramel3a, Pramel6, Prelid2, Pros1, Ptgr1, Rassf1, Rbm44, Rec114, Retreg2, Rhov, Rhox1, Rhox5, Ripply3, Rnf130,
Rnf213, Samd9l, Scarb1, Scml2, Sdr39u1, Sema5b, Septin10, Serinc2, Sfrp1, Six1, Skida1, Slc13a5, Slc15a1, Slc16a14, Slc36a1, Sat2, Slc47a1, Slc48a1, Slco4c1, Smc1b, Sord, Srgn, Ssh2, St6galnac6, Stac2,
Stag3, Susd4, Sycp3, Taf9b, Tbx3, Tcl1, Tcp11x2, Tenm4, Tesmin, Tex101, Tex26, Thy1, Tle5, Tle6, Tmc7, Tmem35a, Tmem50b, Tmem63c, Tmt1a3, Tppp3, Treml2, Trgv2, Trgv6, Tspan17, Tspo2,
Ttc12, Tuba3a, Txnip, Ugdh, Unc5a, Usp26, Wbp2nl, Wfdc2, Xlr, Xlr3b, Xlr4c, Xlr5a, Zc3h6, Zc3hav1, Zcwpw1, Zeb1, Zfp185, Zfp772, Zfy1, Zyg11a

Down-regulated or lower (355):
4930515G13Rik, Abcb1a, Abcb1b, Abhd10, Acta2, Adgrl2, Adk, AI504432, Aim2, Alyreffm4, Alyreffm9, Ano3, Antxr2, Anxa1, Anxa3, Aoah, Ap1m2, App, Arap2, Arg2, Arhgef26, Arhgef5, Arxes1, Arxes2, Atg3,
Atp10a, Atp6v1a, Axl, BB287469, Bbx, BC027231, BC080695, BC147527, Bcl11a, Bex6, Bin1, Bmp1, Bmp2, Bola3, Boll, Bst1, C77370, Ca3, Cabin1, Cachd1, Cald1, Calml4, Caps2, Cpb2, Cav1,
Cav2, Ccl3, Ccn1, Ccn2, Ccnd2, Ccno, Cd109, Cd24a, Cd44, Cdh2, Cdk14, Cdk6, Cenpq, Chmp1b, Cip2a, CLCA4, Cnksr2, Cnn1, Coch, Cox20, Crim1, Csf1, Cyp1b1, Cysltr1, Cyyr1,
D1Pas1, Dab2, Dapp1, Ddt, Defa15, Defa17, Defa23, Defa24, Defa26, Defa3, Defa30, Dhps, Dnmt3b, Dppa2, Dppa3, Dppa4, Dusp4, Duxbl1, Ecm1, Eef1akmt1, Efemp1, Efna5, Efnb2, Egr1, Eif1a,
Eif1ad15, Eif1ad4, Eif1ad6, Eif1ad7, Enpp2, Epb41l3, Epha1, Erap1, Esrp1, Faap24, Fabp7, Fam185a, Fbp1, Fermt1, Fgfr2, Fign, Fjx1, Fndc3c1, Foxi3, Frmd4b, Fsd1l, Fst, Gabra1, Gabra3, Galnt14,
Galnt3, Galnt7, Gap43, Gatm, Gbp2, Gbp2b, Gja1, Gli3, Gm13043, Gm1322, Gm16367, Gm1995, Gm2027, Gm4567, Gm4971, Gm5590, Gm5891, Gpx2, Gria3, Gsap, Gtf3c6, Gtpbp8, Gulp1, H60b, Has2,
Hivep2, Hmga2, Hmgcll1, Hs6st2, Id1, Ifit2, Ift70a1, Ift70a2, Igf2, Igfbp3, Igfbp7, Il13ra1, Inhba, Irgm1, Irs1, Itga1, Itm2a, Jakmip2, Jun, Kbtbd6, Kbtbd7, Kcnh8, Kctd12b, Kdm2b, Krt17,
Krt18, Krt19, Krt8, Lgals9, Lin28b, Lipo1, Lix1, Lox, Lpar4, Lpar6, Lrp2, Lxn, Lypd6, Mal2, Map7d3, Mc5r, Mcts2, Mir302a, Mir302b, Mir302c, Mir302d, Mir363, Mir719, Mrc1, Ms4a6d,
Msantd5f10, Mycn, Myl9, Naa11, Naa50, Nbea, Ndufb11b, Nes, Neto2, Neurod1, Nexn, Nkx2-9, Nnat, Npnt, Nrk, Nrp1, Nrp2, Nsmaf, Or14a260, Or1j12, Id3, Parp8, Parva, Pax6, Pcdh18,
Pde3b, Pdgfa, Pdlim3, Pdzrn3, Peg3, Perp, Phf11c, Phf11d, Phldb2, Pim2, Pla2g4a, Plac8, Plxdc2, Pmel, Pof1b, Pou3f1, Pramel17, Pramel19, Pramel39-ps, Pramel50, Prex2, Prkd1, Prss23, Prtg, Ptgs2,
Ptpn13, Pxdc1, Pmp22, Qtrt2, Rassf9, Rbbp6, Rcbtb1, Rhobtb3, Rnd3, Rnf128, Rnf217, Robo2, Ror1, Rpl10l, Rragb, Rragd, Runx1, Rxrg, S100a6, Sack1b, Sdc2, Sema3c, Sema3e, Sema6a, Septin14,
Serpinb9, Serpinb9b, Setbp1, Setdb2, Sfn, Sh3gl2, Slc25a24, Slc35a5, Slc35d1, Slc39a1, Slc40a1, Smim10l1, Snai3, Snord53, Sntb1, Snx7, Sox11, Sp110, Speer8-ps1, Spink1, Spopfm2, Ssbp2, St6gal2, Stx3, Sulf1,
Susd2, Sycp1, Syt11, T, Tacstd2, Tagln, Tbx20, Tc2n, Tcstv1a, Tcstv2c, Tcstv3, Tcstv5a, Tdpoz2, Tdpoz3, Tdpoz7, Tdpoz8, Tek, Tgfb2, Tgtp1, Thbs1, Tlcd1, Tmem69, Tmem92, Tnc, Tpk1,
Tpm1, Tpp2, Trim36, Trim44, Tspan6, Ubtfl1, Ufsp1, Unc5b, Uprt, Usp17la, Usp17lb, Usp17lc, Usp17ld, Vgll3, Vmn1r53, Vrtn, Wls, Wnt5a, Wt1, Zbbx, Zdhhc23, Zeb2, Zfp352, Zfp566, Zfp605,
Zfp608, Zfp619, Zfp882, Zscan4b, Zyx
